# influenza virus_human_whole blood_GDS3919_microbe:48

Organism: Homo sapiens
Source: Enrichr library Microbe Perturbations from GEO
Set type: genes differentially expressed after infection
Resource: http://www.ncbi.nlm.nih.gov/geo/

Up-regulated or higher (288):
BRI3, PSMB3, CST3, UBC, YWHAH, DEFA1B, EIF4A1, TAGLN2, S100A12, NCF1C, IFNGR2, COX5A, HP, AMY1C, MYL12B, MMP9, TCN1, CAMP, CAP1, NFE2, ACTB, PGLYRP1, RPS9, RAB5IF, SH3GLB1,
TUBA1C, CAPZA2, ATP6V0D1, TENT5C, MCEMP1, EPSTI1, LILRA5, RPL24, SAT1, MNDA, RPL36AL, CST7, FAU, PPP1R18, F13A1, MS4A3, SLC25A37, EEF1A1, RPL41, CCNI, HEXB, RHOA, CEBPA, GRN, GNG11,
SLC2A3, COX4I1, SERPINB1, ILK, UQCRH, GPX1, NDUFB11, ATP6V0B, TMEM158, MTURN, VAMP5, CLC, SDCBP, LRRFIP1, ENO1, EIF2AK1, RPN1, LTA4H, PPP3R1, HLA-B, GP9, CCL5, TMEM258, RPL13AP3, MYD88,
AP2S1, LCN2, PRDX5, NPC2, TRAPPC5, UGCG, RPSA, IFIT1B, H4C3, S100A10, GSTO1, PCMT1, PGD, CMTM2, TYROBP, MMD, IFITM1, FTL, LGALS1, HK3, TMSB10, GPX4, RAB31, NDUFA13, CPNE3,
ATP6AP1, QPCT, OSTF1, S100A6, LEPROT, PLAC8, COX8A, NOP10, VCAN, ANXA2, NCOA4, RNASE2, MPP1, ALPL, GAPDH, UQCRFS1, TUBB1, COXFA4, PRDX1, PADI4, LY86, LAMTOR1, VNN2, IMPA2, TPST2,
MYL12A, CTSD, VIM, IFITM2, MYL6, MPO, ADM, UQCRQ, SEC11A, PLBD1, ITGA2B, ARPC2, CA1, SMOX, RNF181, FLOT2, MARCHF6, RBM38, DUSP3, BASP1, H2AC20, IFI27, CORO1A, STOM, SFT2D1,
NUP214, OSCAR, H2AZ1, ANKRD9, LY6E, ATP6V0E1, ATP5F1EP2, ALDOA, S100A8, COX7A2, CPVL, HBD, GNS, VCL, SRSF9, GABARAPL2, ELANE, UQCRHL, CD151, PGRMC1, TXN, LAPTM5, GYG1, HBM, RPS5,
TALDO1, RAB2B, CEBPD, FOLR3, BCL6, LCP1, ALAS2, CD24, HBQ1, LYZ, SLC66A2, CCND3, H2BC21, ATP5F1B, TPI1, RPL35A, FRAT2, CYBA, GLRX5, MSRB1, SELL, LDHA, BLOC1S1, CLIC1, RPS27A,
PROK2, ITGB2, RYBP, GCA, H2BC12, CSTB, NDUFS5, H2AC18, GLIPR2, RNASEK, STXBP2, TLR5, ASAP1, CHCHD2, SH3BGRL3, SRGN, RPL39, CDA, CYB5R3, YWHAZ, MS4A6A, DEFA3, MZB1, NT5C3A, SEPTIN5,
ATP5F1A, S1PR4, TNFSF10, FCER1G, RAB32, IFI30, FCN1, COX6B1, ERAP2, AHSP, RHOG, ALOX5AP, TYMP, IFITM3, ZNF549, NDUFB8, JTB, DYNLL1, FERMT3, FPR1, GNAS, ANXA1, ARPC1B, S100A4, ACTG1,
IGLL1, PRDX6, XBP1, PYCARD, ROMO1, ATP6V1B2, CEACAM8, TMEM219, CKAP4, JCHAIN, LILRA3, RGS2, DEFA1, NRGN, LYN, TUBA1B, SPCS1, P4HB, BSG, VDAC3, ABCA1, TKT, ARHGDIB, CYBB, ACRBP,
ZNF467, ACTN1, COX5B, TST, ARF5, SSR4, ATP5PO, NDUFA1, RPS10, RPLP0, DAD1, TIMP1, CD14

Down-regulated or lower (312):
SLC16A12, ATP6AP2, CRCP, PLAAT4, SEMA4D, PFN1, RNA28S5, TSPAN5, SRRM2, UBXN6, NINJ2, HBE1, RPL7L1, NDEL1, CD247, CD48, PLEK, PCBP2, JUND, INIP, EIF4A2, RPS19, RPL27A, CSF1R, ARHGEF3,
RPS4X, CSF2RA, RPS12, ITK, EEF1G, PNPT1, LOC729603, SCAP, KLRB1, PIM1, HBA2, MAL, ARHGEF2, RPS16, PTMA, ADGRE5, CD81, HLA-DRA, IFIT2, GNLY, ITIH5, GUCD1, PPM1F, FGD3, UBE2L6,
ZNF223, RPS13, HAUS2, RN7SL1, LILRA2, HACD4, SLC44A2, HLA-E, LGALS3, USP49, FCGRT, HERC5, RPS20, ISG20, FGFBP2, TMSB4X, R3HDM4, TCAF1, SRSF1, UBB, CDKN1B, RPA2, RBM22, CD7, HBG2,
RPS15A, VCF1, RTF1, MCM8, FBXO7, TPT1, PDCD7, RPL12, MUC6, STAT1, WAS, ZNF14, TMEM43, SMAP2, ALDH9A1, KPNB1, F2R, RPS3A, SGK1, RPL18A, IL18, HBG1, S1PR5, DAPP1, MKRN1,
RPL3, ARL6IP5, NLRP8, TXNIP, H3P6, IKZF1, YBX1, OGA, CREB1, GIMAP4, PIK3IP1, RPS11, DDX51, RPS2, S100A9, EIF4B, SHCBP1, DUSP1, HLA-DMB, MSH3, ZMIZ1, CYTH1, LITAF, TCAF2, RPL5,
FKTN, ARPC5, RPS18, HCST, FYB1, PDSS2, CRIP1, LRP10, EEF2, SPRYD3, HCLS1, ZNF486, RIPOR2, NIBAN1, ALPP, BRD2, RPL11, DEDD2, COX6C, SUN2, DENND6B, GJC1, ESYT2, CD8A, YRDC,
PSAP, ORC6, IGF2R, CSNK1G2, MCMDC2, ACSL1, AHR, HLA-DRB6, CFAP418, IFT38, DPYSL5, ADIPOR1, B2M, CLEC2D, RPL37A, DMC1, HAGH, GZMH, GBP2, KLF2, MARF1, ZNF430, TUBA4A, RPL10A, MAP7D1,
PRF1, LTB, SPOCK2, DOCK2, MX1, IL13RA1, FNBP1, HLA-A, ARHGEF18, CIB1, TMEM179B, RPS28, ROCK2, RAC2, RPL23AP64, ALKBH5, PRKCH, SORL1, FAM177A1, PDE4C, RPLP1, HBB, ETS1, DNAJC28, IL2RB,
EID2B, DCAF12, LIME1, LILRB3, LAIR1, PSME1, HSPA1A, MIMS2, NOP53, ZFP36, PTBP3, ADGRE3, BLVRB, DDX5, PDCD4, TGFBR3, RNF149, CARM1, GSPT1, CCR6, LILRB1, NKG7, ZNF786, GNB1, CSF3R,
SLC7A5P2, RACK1, IL10, RPL32, HNRNPD, KHDRBS1, RPS26P11, FCGR3B, GVINP1, LYL1, GZMB, YBX3, PRXL2A, CASTOR1, TMEM154, MSN, NUBPL, NDE1, OAZ1, OCIAD1, HCP5, LEPROTL1, RNASET2, PSMB10, FCMR,
RPS26, IL7R, PCBP1, ACTR3, SEPTIN9, HSPA8, CX3CR1, DMTN, DAZAP2, HLA-DPA1, BTG1, RPL35, SF3A2, BLZF1, E2F2, GABPB2, TESC, CD74, PFDN5, ELF1, CD6, ESYT1, RASAL3, DTWD2, SLC44A4,
PABPC1, RAX2, CTDSP2, ASCC2, CD2, SARAF, IRF1, SLAMF6, HLA-G, NOL10, CCND2, RPLP2, ITPK1-AS1, SLC25A39, AKR1D1, MYH9, LYSMD2, RPS27, STAT2, UBA52, TLR1, EVL, TNFRSF14, ZFP36L1, RPL23,
RUNX3, RPL18, STRADB, LASP1, PLCG2, FARSB, RPS15, GYPC, SRSF5, TMEM267, RPL38, YPEL3

Study: GDS3919
